Gene list: CPC006 HCC515 24H-trichostatin a-10.0
Species: Homo sapiens
Database: Enrichr library LINCS L1000 Chem Pert
Set type: genes differentially expressed after treatment with a drug or compound
Resource: https://clue.io/

Up-regulated or higher (190):
A2M, A4GALT, ACAT2, ACKR4, ACOX1, ACSBG1, ADIPOR1, ADRA1A, AGPAT1, AHCYL2, AKAP17A, AKAP8L, AKR1C2, AKR7A2, ALAD, ALAS1, ALDH1B1, ANGEL2, ANKMY1, ANKRA2, AP3D1, APBB2, APMAP, APOE, ARHGAP28,
ARID1A, ARNT, ATP6AP2, ATP6V0A2, ATXN2L, BAP1, BATF, BCL7C, BECN1, BEST2, BHMT2, BIN3, BMP15, BRIP1, BTF3P11, C1QA, C2CD3, CA12, CA5BP1, CACNA1D, CAMK2B, CARHSP1, CASQ2, CCHCR1, CCNA1,
CCNA2, CCNB1, CCND2, CCR1, CCT6A, CD44, CD58, CDC20, CDKN2A, CDS2, CHERP, CHRD, CLASP2, CLDN18, CNOT8, COG4, COG5, COL18A1, COL1A1, COL6A3, COLGALT2, COPS7B, COPS8, CREG1, CRH,
CRISP1, CTNNA1, CXCL3, CXCL5, CYFIP1, CYP11B1, CYP27A1, DHRS12, DNASE1L3, DNMT3L, DPT, DST, DSTNP2, DZIP1, EDA, EI24, ELK1, ELP4, EMG1, EPB41L1, EPS8L1, ETV2, EXOG, FAM174C, FAM182B,
FAS, FBXL14, FBXO24, FKBP3, FOSL2, FRS2, FUS, FZR1, GADD45A, GALR2, GCLC, GHR, GNAI3, GNB5, GOLGA1, GRK5, GSC2, GSTM1, GTF2E2, H2AX, HAB1, HES1, HIGD1B, HIGD2A, HLA-F-AS1,
HMGXB4, HMOX2, HSPA4, HSPH1, HTR5A, HUS1, IGHM, IL16, IL6ST, IRS1, ITGB4, KATNA1, KCNJ5, KIAA0753, KLHL35, MACROH2A1, MAMLD1, MAP3K4, MCOLN1, MELK, MINDY1, MPIG6B, MYNN, NAXD, NFATC3,
NPM1, NPM3, NRXN2, NSG2, ORC1, P2RX5, PACSIN3, PDE3B, PLPBP, PNP, PPP1R3D, PRDX6, PROM1, PROS1, PTPRF, RAD50, REX1BD, RMC1, SDHAF3, SDHB, SEPTIN6, SPDEF, STUM, TAF1A, TAF7L,
TAF9B, TCP11L1, TEDC2, TLL2, TRAPPC11, TRIM2, VAMP2, VCAM1, VWA7, WASHC3, XK, ZNF586, ZNF816, ZNF862, ZNF91

Down-regulated or lower (285):
AASDHPPT, ABHD17A, ACSBG1, ACTB, ACTR2, ACTR3, ACTR5, ACVR1, ADAM11, ADAM5, ADAMTS9, ADCY1, ADD3, ADGRA2, ADGRE3, ADH5, AIMP2, AKIRIN2-AS1, AKR1A1, AKR1C1, AKT3, AKTIP, ALX3, AMD1, AMH,
ANKRD12, ANKRD2, ANKRD27, APAF1, APOBEC3G, APPBP2, AQP8, ARB2A, ARHGAP25, ARHGDIB, ARHGEF40, ARID4B, ARID5B, ARL1, ARL3, ARMC8, ARSB, ASAP2, ASB1, ASCL3, ASGR1, ASIC2, ASMT, ATP2A3, ATP5MJ,
ATP5PD, ATP6V0A1, ATP8B4, AURKA, B3GALT1, BAD, BBIP1, BCKDK, BCL2L10, BCL6, BET1, BICD2, BIN1, BMP4, BMP7, BPHL, BRF2, BTN3A1, BUB1B, C2CD2, C6orf62, C7, CACNA1I, CACNG2, CAD,
CALHM2, CALML3, CAMK2G, CAND2, CASKIN2, CASP10, CBX3, CCDC81, CCL18, CCL5, CD207, CD24, CD44, CD47, CD6, CD81, CD84, CDC16, CDC42EP2, CDC42EP3, CDH18, CDHR1, CDHR5, CDKL5, CDV3,
CENPM, CEP57, CEP76, CES3, CETN2, CFLAR, CGREF1, CHD7, CHL1, CHRNA4, CHRNA6, CIRBP, CISD1, CLN3, CLOCK, COA1, COL10A1, COL11A1, COL16A1, COL4A6, COL5A1, COMT, CREB1, CROCC, CRYBB1,
CRYZ, CTRL, CUL9, CYB561D2, CYLD, CYTH1, DAXX, DBN1, DCAF7, DCAKD, DCK, DDOST, DDX43, DEGS1, DENR, DMAC2L, DNAI2, DNAJC4, DNAJC6, DOK4, DSCC1, DUSP3, DUSP4, EED, EFCAB14,
EHMT1, EIF4A1, ELMO1, ENOPH1, EPHA4, EPO, EPRS1, ERAP1, ERC2, ERLIN1, ESR1, ETF1, EYA2, F3, FAIM, FAM120A, FAM13A, FAM149B1, FBXO11, FDFT1, FERMT2, FGF18, FGFR2, FLOT1, FMO2,
FOLH1, FOXF1, FRAT1, FRAT2, FUBP1, FUT2, GABRA5, GABRG2, GABRR2, GAPDH, GATA3, GCNT1, GFI1B, GHITM, GK, GLRX, GMIP, GMPR2, GNAS, GORASP2, GPAA1, GPATCH1, GPATCH3, GPR137, GPR161,
GPR25, GRAMD1B, GTF2A1, GUCY1A2, H2AC6, H2AC8, H2AZ2, H2BC5, HEG1, HHEX, HLA-DMA, HNRNPC, HOMER3, HROB, IARS2, IFNA14, IFRD1, IKBKE, ITGB5, JMJD6, KCTD5, KHDC4, KIF14, KNG1, LDB3,
LHCGR, LINC00574, LINC01565, LSR, MTCL1, MVB12B, MYBL2, NENF, NIPSNAP1, NRCAM, OPLAH, OR7C1, OXCT1, PCLAF, PCM1, PHKB, PIGB, PIGV, PLXNA1, POLD4, POLR2E, PPIL2, PTPRC, PUF60, PUM2,
RAB21, RAC2, RFX5, RPL18, RPN1, RRN3, SGF29, SH3BP5, SIKE1, SLC22A1, SLC3A2, SMAD3, SMNDC1, SOX11, SPTAN1, SSTR3, STAT5B, SYNE2, TAFAZZIN, TCERG1, TIMM17B, TOP2A, TPD52L2, TRAM2, TRAPPC6A,
TUBB6, UBE2L6, UTP25, VCAN, VPS72, XBP1, ZC2HC1C, ZDHHC6, ZNF148, ZNF395
